Organism: Homo sapiens
Source: Enrichr library Sciplex Drug Perturbation Signatures 2025
Set type: genes differentially expressed after treatment with a drug or compound
Resource: https://jaspar.elixir.no/

Up-regulated or higher (500):
ABCC1, ABHD18, ABHD2, ABHD3, ABI1, ABO, ACOX1, ACSM3, ACTR3, ACTR3B, ACVR1, ADGRE5, ADH5, AEBP2, AGO2, AIG1, AK4, ALDH3A1, ANKRD11, ANKRD13D, ANKS1A, ANO10, APBB2, APTX, ARF3,
ARFGEF2, ARHGAP21, ARHGAP24, ARHGAP35, ARID3A, ARL15, ARPC2, ASCC3, ASH1L, ATAD5, ATM, ATP11B, ATP2B1, ATP2C1, ATP5PB, ATXN7L3, BABAM2, BACH2, BAZ2A, BCAP29, BCAS3, BCL2L1, BCL2L13, BCLAF1, BDP1,
BLTP2, BLTP3A, BPNT2, BRCA1, BRD4, BRIP1, BSG, BZW2, C2CD2, CAMSAP1, CAMTA1, CANX, CAP1, CAPZA1, CBX5, CCAR1, CCDC18, CCDC22, CCDC6, CCNT2, CCT6A, CD2AP, CD63, CDC27, CDC45,
CDH12, CDK17, CENPE, CENPP, CEP350, CFAP70, CHCHD3, CHD4, CHD6, CHST11, CLPX, CLSPN, CMBL, CNKSR3, CNOT2, CNOT6L, COG4, COMMD1, COP1, COPB1, COPS2, COX5B, CPED1, CPQ, CR1L,
CSMD1, CSNK1A1, CSNK2A2, CSTPP1, CTDSPL, CWF19L2, CYCS, DAD1, DCAF10, DCAF6, DCP2, DDX55, DENND5B, DIAPH1, DIDO1, DIP2A, DLG1, DNAJC1, DNAJC6, DOCK8, DST, DTL, DTNBP1, E2F3, ECPAS,
EDC3, EEF2, EGLN3, EHBP1L1, EIF2AK3, EIF3I, EIF5, EIF5B, EIPR1, ELL2, ELP4, EMSY, ENO1, ENOSF1, ENOX2, ENPP3, ENSA, EPAS1, EPB41L2, EPS15, ERC2, ESYT1, ETNK1, EXO1, EXOC4,
FAM117A, FAM13A, FANCI, FARS2, FASN, FAXDC2, FBXL12, FBXO28, FBXO42, FCHO2, FKBP5, FKTN, FLOT1, FLOT2, FUBP1, FUS, FYCO1, GAB3, GABRG3, GALNT10, GAPDH, GATA1, GATAD2A, GBE1, GCNT2,
GEN1, GFOD1, GLB1, GLG1, GLMN, GNA12, GNB1, GPATCH8, GPBP1L1, GPC5, GPHRA, GRB10, GTF2H3, GTF2IRD1, GTF3C2, H1-10, H3C4, HBG1, HBS1L, HDAC4, HDLBP, HIRA, HIVEP1, HMGCL, HNRNPD,
HNRNPF, HNRNPR, HOMER2, HOOK2, HSP90AA1, HSPA5, HSPG2, HUWE1, IARS1, IDH3B, IGF2BP2, ILF3, ILRUN, IMMP2L, INPP4A, INTS7, IQCB1, ITCH, KATNIP, KDM5B, KEAP1, KIAA0232, KIF13A, KIF21B, KLHL42,
KNOP1, KPNA5, KRIT1, KRT8, KTN1, LAMP2, LAPTM5, LCOR, LDLR, LMAN1, LMNA, LNPK, LOC112694756, LPGAT1, LRRC61, LRRTM4, LTBP1, LUC7L, MAP2K4, MAPKAPK2, MARCHF3, MAST2, MBNL1, MBOAT7, MBTD1,
MBTPS1, MED13, MED14, MED15, MED27, METTL2B, MGA, MINK1, MMP1, MMS22L, MND1, MSMO1, MTHFD1, MTREX, MUSK, MYO19, NAMPT, NCALD, NCAPG, NDUFA5, NDUFS5, NDUFS6, NEDD4L, NEK7, NFATC2IP,
NFIA, NIPAL3, NIPBL, NKTR, NRSN2, NSD2, NSUN6, NUCKS1, NUP133, NUP54, OAZ1, OGA, ORAI2, OXA1L, P4HA1, PA2G4, PARD3, PARN, PARP4, PCDH9, PCSK6, PDCL2, PDPK1, PEAK1, PFKFB4,
PFN1, PHACTR4, PHF20, PITPNA, PLCB1, PLEKHA5, PLIN3, PMS2, POLR1B, POTEF, POU2F1, PPARD, PPFIA1, PPIG, PPIH, PPIL2, PPME1, PPP1R12A, PPP1R16B, PPP2R2A, PPP5C, PRELID2, PRIM2, PRKAR2B, PRKCQ,
PRKDC, PRKRIP1, PRP4K, PSMA1, PSMA5, PSMB2, PSME3IP1, PSMG4, PSPC1, PTK2B, PUM1, PUM2, QPRT, RAB1A, RAI14, RALY, RANBP2, RARS2, RASA2, RB1, RBBP6, RBCK1, RBL1, RBL2, RBM6,
REV1, RFX7, RICTOR, RIOK3, RLF, RMND1, RNF103-CHMP3, RNF216, RNF38, ROCK1, RPL11, RPL13A, RPL37A, RPS11, RPS12, RPS13, RPS17, RPS2, RPS24, RPS29, RPS9, SAFB, SAP30BP, SBNO1, SCAF11,
SCFD1, SCLT1, SDCCAG8, SEC11A, SEC61B, SEL1L3, SEPTIN6, SERPINB6, SET, SETD2, SETD5, SFMBT2, SFPQ, SFT2D2, SIPA1L1, SIRAL2, SLAIN2, SLC30A9, SLC35F5, SLC6A8, SLMAP, SMARCB1, SMARCC2, SMC4, SMCHD1,
SMIM8, SND1, SNRPD3, SNX3, SOCS4, SORBS1, SPIDR, SPOP, SPTBN1, SRPK1, SSBP3, ST7L, STAT3, STAT5B, STIM1, STK17A, STK24, STMN1, STXBP5, SUB1, SUGP2, SUMO2, SUPT16H, SUPT5H, SUSD6,
SYNRG, TAF1, TAGLN2, TBC1D15, TCF20, TENM1, THRB, TIMM23B, TM9SF4, TMBIM6, TMCO1, TMED8, TMED9, TMEM267, TMSB4X, TNFAIP8, TOP1, TOP2A, TPI1, TPK1, TPR, TRAP1, TRAPPC12, TRIM37, TRIM44,
TRIP11, TTBK2, TTC27, TTC3, TTC7A, TTC7B, TXNIP, TXNRD1, U2SURP, UBA2, UBAP2, UBE2L3, UBE3A, UBR1, UBR4, UGGT2, UHMK1, UNC13D, UQCRC2, USP15, UTP4, VIM, VPS13B, VPS13D, VPS37A,
VPS53, WASF2, WDFY3, WDPCP, WDR62, WDR73, WDSUB1, WNT5B, XPO1, XRN1, XRRA1, ZBTB35, ZC3H18, ZDHHC14, ZDHHC5, ZEB1, ZEB2, ZFAND6, ZKSCAN1, ZNF292, ZNF431, ZNF699, ZNF7, ZSWIM8, ZYX

Down-regulated or lower (500):
ABCF1, ABL1, ABL2, ACAP2, ACIN1, ADAT2, ADCY7, ADGRB3, ADGRV1, ADSS2, AFF4, AGAP1, AGL, AGO3, AGPAT4, AHCTF1, AK1, AKAP8L, AKAP9, AKIRIN1, ALDH1A2, ANK1, ANKIB1, ANKRD17, AP3B1,
ARFGEF1, ARHGAP11A, ARID1B, ARID2, ARID4B, ARL13B, ARL8B, ATAD2B, ATF7IP2, ATG5, ATG7, ATIC, ATP13A3, ATP2A2, BAZ1A, BAZ1B, BCAT1, BICD1, BIRC6, BMP2K, BMPR1A, BRAF, BRCC3, BUB1B, BUD23,
CALU, CAPN2, CARS1, CASS4, CAVIN1, CBL, CCDC50, CCDC66, CCDC88A, CCDC91, CCM2, CCNI, CCSER2, CD44, CDC42SE2, CDCP1, CDIN1, CDK13, CDK7, CDKAL1, CDYL, CEBPZ, CEP152, CEP85L, CFH,
CHD8, CHKA, CKAP5, CLASP1, CLIC4, CLINT1, CLIP1, CLNS1A, CLTC, CMIP, CMSS1, COMT, CPSF3, CRADD, CREB1, CRLF3, CRPPA, CSNK1G2, CTBP2, CTNNA1, CUL2, CUL3, CWC27, CYBA, DAPK1,
DARS1, DCAF5, DENND4A, DENND5A, DHDDS, DNAJC2, DNM1L, DNM2, DSG2, DUSP16, EEA1, EHMT1, EIF1, EIF2S3, EIF4B, EIF4G1, ELOVL5, EPB41, EPC1, EPHB6, EXOC2, EYA3, FAM168B, FAM193B, FAM3C,
FASTKD1, FBXL20, FBXO11, FBXW8, FDPS, FGD6, FGF13, FHIT, FLNA, FNDC3A, FOXP1, FSCN1, FTO, G3BP1, GAB2, GABPB1, GALM, GART, GNAQ, GNPAT, GOLM2, GOLPH3L, GPCPD1, GPHN, GSE1,
GSTO1, GTF2E2, GTF2F1, GTF2H1, H4C8, HADHB, HBE1, HDGF, HIBADH, HIP1, HMBOX1, HNRNPM, HPCAL1, HSPD1, HYOU1, IFT25, IGF2BP3, INO80, INPP5B, IPO11, IPO7, ITFG1, ITGA5, JAK2, JARID2,
KANSL1, KAT2B, KAT6B, KAZN, KCNH5, KDM2A, KIAA0319L, KIF2A, KIF2C, KLHDC10, KLHL23, KMT2C, KMT5B, KNL1, L2HGDH, LARS2, LASP1, LATS1, LBR, LEPROT, LIN54, LIN9, LPIN1, LRP12, LRRFIP1,
LRRFIP2, MACC1, MACF1, MAML2, MAN1A2, MAP3K20, MAP3K7, MAP4, MAP4K5, MAP7, MAPK1, MAPK6, MARCHF1, MBOAT2, MCPH1, MDM2, MECP2, MED13L, MEF2C, MEIOB, MEPCE, MFN2, MIB1, MICAL3, MIER1,
MKLN1, MKNK2, MLXIP, MOB3B, MPC1, MPRIP, MRTFA, MSN, MTHFR, MTRFR, MYH9, MYO18B, MYO1D, N4BP2L2, NAF1, NARS1, NBAS, NDFIP1, NDUFS4, NEBL, NFAT5, NFATC3, NLK, NLN, NMI,
NMU, NOL9, NPAT, NPR2, NR6A1, NSMCE2, NT5C3A, NT5DC3, NUDCD3, NUP210, NUP214, NUP58, NUP98, OCIAD1, OGDH, ORC5, OSBPL3, PACS1, PANK3, PARD3B, PARK7, PCCA, PDCD6, PDE3B, PDE7A,
PDS5A, PEX6, PHC3, PHF21A, PHTF2, PI4KA, PICALM, PIGN, PIP4K2A, PLA2G12A, PLCL1, PLIN4, PNN, POLA1, POLR1A, POLR2J3, POT1, PPA2, PPIB, PPM1H, PPP2R2D, PPP2R5E, PPP6R2, PRC1, PRKAR1B,
PRKCB, PRKCI, PRKCSH, PRRC2C, PSMB1, PTBP2, PTEN, PTH2R, PTPN7, PUDP, PUS7L, QPCTL, QSER1, R3HDM1, R3HDM2, RAB10, RAB27B, RAB31, RABGAP1L, RACK1, RAD21, RALA, RANBP10, RANBP9, RAP1B,
RAPGEF2, RBBP4, RBM20, RBMX, REL, RERE, RETREG3, REV3L, RFC2, RHBDD2, RHEB, RHOBTB3, RHOH, RPL28, RPL31, RPL37, RPL8, RPLP0, RPLP1, RPLP2, RPS16, RPS3, RPS5, RPS7, RPS8,
RPSA, RRAS2, RTN3, RTN4, SAFB2, SAMSN1, SCAF8, SCAI, SCFD2, SCN9A, SCYL2, SDC3, SEC24A, SEC24D, SEC31A, SEMA3C, SENP5, SENP7, SEPTIN9, SF3A3, SF3B1, SGMS1, SIPA1L3, SLC19A1, SLC1A5,
SLC20A2, SLC25A16, SLC25A19, SLC25A21, SLC25A37, SLC31A1, SLC33A1, SLC39A11, SLC6A6, SLC7A6, SLCO2B1, SLF2, SLTM, SMARCA4, SMC1A, SMYD3, SNRPA1, SNX1, SNX25, SNX9, SON, SOX6, SP100, SPG11, SPPL3,
SRMS, SRRM2, SRSF4, SSH2, ST3GAL3, STAU1, STK38, STRIP2, STRN3, SUPT6H, TAC4, TACC1, TAF3, TANGO6, TAOK3, TARBP1, TAX1BP1, TCF12, TCP1, TET3, TFCP2, TFPI, TFRC, TGFB1, THOC1,
TIAM2, TJP1, TLK2, TMCC1, TMED10, TMEM135, TMEM161B, TMEM245, TMEM87A, TNIK, TNKS, TOP6BL, TPM3, TRAK1, TRPC4AP, TSC22D2, TXNRD2, UBE2D2, UBE2G1, UBE2K, UBE2N, UBE2Q2, UBE3C, UBL4A, UBP1,
UBR3, UBXN4, UCK2, UNKL, UPF3B, UQCRQ, USP20, USP32, USP34, USP42, USP6NL, UTP14A, UTRN, VAPA, VCL, VDAC2, VKORC1L1, VMP1, VOPP1, VPS13A, WAC, WARS1, WDR26, WDR44, WDR45,
WTAP, WWC2, WWOX, WWP2, XPO5, XRCC5, YIF1B, YIPF6, ZC3HC1, ZDHHC17, ZFAND3, ZFPM2, ZFYVE28, ZMYND8, ZNF207, ZNF236, ZNF280B, ZNF326, ZNF496, ZNF609, ZNF638, ZNF782, ZNF800, ZNF83, ZZZ3

Set: K562 BMS-536924 10NM 24H
